Organism: Homo sapiens
Source: Enrichr library LINCS L1000 Chem Pert
Set type: genes differentially expressed after treatment with a drug or compound
Resource: https://clue.io/

Up-regulated or higher (169):
ABCA8, ABCB1, ABLIM1, ACKR3, ADD3, ADIRF, AGT, ALDH6A1, ANXA4, APOD, AQP1, ARL6IP5, ASPN, ASS1, ATF3, ATP1A2, BBS1, BEX1, BEX4, BST2, BTG2, C1R, C1RL, C1S, CAPN1,
CAPN3, CBLB, CCN3, CD200, CEBPD, CFB, CFI, CHI3L1, COL1A2, COL21A1, CRABP2, CRYAB, CTSA, DCN, DDR1, DDR2, DDX60, EFNA1, EPHA3, EPHX1, ERBB2, F11R, FEZ1, FOLR1, FOXO4,
FRZB, GAS1, GJA1, GLUL, GOLGA8H, GPM6B, GPRC5B, GSN, H1-2, H2AC6, H2BC5, HLA-DMA, HMGCR, HOOK2, HTR2B, IFI35, IFI6, IFIT1, IFITM1, IRF9, ISG15, ISYNA1, ITGAV, JUN, LGR5,
LMBRD1, MAF, MAGED2, MAGI2, MAOA, MATN2, MEF2C, MEIS1, METRN, MINDY1, MTSS1, MUC1, MVP, NAT1, NEAT1, NME5, NUPR1, OBSL1, OLFM4, ORAI3, OSBPL9, PBLD, PBX1, PBXIP1, PDCD4,
PDGFD, PIK3C2B, PIK3IP1, PIK3R1, PIR, PLAAT3, PLAAT4, PLEKHB1, PLPP1, POLD4, PPIC, PRAF2, PROM1, PROS1, PRSS23, PRUNE2, PSENEN, PTN, PYCARD, QPRT, RABAC1, RABGAP1L, RARRES2, RASSF2, RBP1,
REEP1, RETREG1, RSRP1, SCGB1D2, SCGB2A1, SCNN1A, SCRG1, SELENBP1, SELENOP, SERPINA3, SERPINF1, SH3BGRL, SKAP2, SLC35E2B, SLC35E3, SLC67A1, SOX2, SOX4, SPATA20, ST6GALNAC2, STON1, SULT1A1, SULT1A2, TAGLN, TGFBR3,
THBS2, TM7SF2, TMEM47, TMEM59, TMT1A, TNFSF10, TOX, TOX3, TPP1, TRIM2, TRIM22, TSC22D3, TSPAN31, TTC39A, TUBB2B, VAV3, VTCN1, WBP1L, YPEL5

Down-regulated or lower (156):
ADRB2, AMD1, ANP32E, ANXA3, AQP3, ATAD2, AURKA, AURKB, BIRC5, BOP1, BRCA1, CA2, CAPG, CCNA2, CCND1, CCNF, CD24, CDC25A, CDC45, CDC6, CDCA4, CDK1, CDK2, CEMIP2, CENPE,
CEP55, CHORDC1, CHST11, COL4A2, CSGALNACT1, CSTA, CXCL1, CXCL9, DBF4, DCBLD2, DKC1, DKK1, DNMBP, DTL, DUSP4, DUSP6, EFHD2, EIF4E, EIF4EBP1, ENC1, EPHA2, ETV1, ETV4, ETV5, EXO1,
EXOSC9, FABP5, FCN1, FEN1, FKBP11, FN1, FOSL1, GAL, GALNT14, GDF15, GINS2, GPRC5A, GTSE1, HBD, HBEGF, HJURP, HMGA1, HMGA2, HMGB2, HSPA6, HSPA8, HSPH1, IER3, IGFBP3, ITGB5,
KIF11, KIF14, KIF18B, KRT18, KRT81, LIF, LMNB1, LMNB2, LRP8, MAD2L1, MAK16, MCM10, MCM3, MCM4, MCM6, MCM7, MELK, MGLL, MICB, MKI67, MLLT11, MMP1, MTHFD2, MYBL1, NCAPG,
NEIL3, NETO2, NKX3-1, NRGN, ODC1, PARP2, PBK, PDLIM5, PFKP, PGC, PHLDA1, PHLDA2, PLAUR, PLK1, PMAIP1, PNP, POLE2, POLR1G, PPAT, RAD51, RAD51C, RFC2, RFC5, RRM2, RRS1,
S100A9, SCML1, SFRP1, SHCBP1, SLC20A1, SLC43A3, SLCO4A1, SMAGP, SPRY2, SPRY4, SPTAN1, SRGN, STC1, STX1A, TACSTD2, TCL1A, TFAM, TGM2, TIPIN, TLR4, TM4SF1, TMEM158, TMPO, TPX2, TRIP13,
UBE2C, UBE2S, UCK2, UPP1, YRDC, ZWINT

Gene set: LJP005 A375 24H-PD-184352-0.37
